Organism: Mus musculus (genes given as human orthologs)
Source: Harmonizome dataset RummaGEO Gene Perturbation Signatures
Set type: gene perturbation
Association: gene-gene perturbation associations by differential expression of genes across RNA-seq samples from NCBI GEO
Measurement: gene expression by RNA-seq

Increased expression (864):
AAMP, AAR2, AARS1, ABCA12, ABCB1, ABCF2, ABHD17C, ABO, ACADS, ACADVL, ACP5, ADAM8, ADAR, ADGRF1, ADGRF4, ADPRS, ADSS2, AFM, AGPS, AIM2, AK2, AKT1, ALDH16A1, ALDH1A3, ALDOA,
ALG5, AMDHD2, ANKH, ANKRD13A, ANXA1, ANXA10, AP1B1, AP1S1, APEX1, APH1A, APOBEC1, APOBEC3H, APOBR, APOE, AQP4, ARC, ARF5, ARF6, ARHGAP27, ARHGEF1, ARL14, ARL4C, ARLN, ARPC1B, ARTN,
ASL, ATF6B, ATG101, ATP13A4, ATP1B1, ATP6AP1, ATP6V0C, ATP6V1B2, ATPAF2, AURKA, AVPI1, AXIN1, B3GNT3, B4GALNT1, BAG6, BAHD1, BAIAP2, BAK1, BARX2, BBC3, BCL2L15, BCL3, BCL6, BIRC2, BIRC5,
BLMH, BMAL1, BOP1, BRCA1, BRD2, BRPF1, BSPRY, BST2, BTN2A2, BUB1B, C15orf62, C1orf162, C6, C6orf132, C6orf136, CA12, CALCA, CALML3, CALR, CANT1, CAPG, CARHSP1, CARS1, CARTPT, CASP14,
CASP3, CASP8, CBX8, CCDC12, CCDC124, CCDC22, CCNF, CCR7, CCR8, CCT3, CD14, CD276, CD300LF, CD44, CD80, CDA, CDC25B, CDC42SE1, CDCA3, CDCA4, CDCA5, CDCA7L, CDCA8, CDKN1A, CDKN2B,
CDKN2C, CDT1, CEBPB, CENPA, CENPS, CENPT, CERK, CFAP119, CFAP298, CFB, CGAS, CHMP4B, CHMP6, CHRNA9, CIB1, CIB2, CKMT1B, CKS1B, CLCA2, CLDN3, CLIC1, CLIC3, CLIP4, CLTB, CLU,
CMPK2, CMTM6, COG4, COL17A1, COMMD4, CORO1B, CORO2A, CP, CPSF2, CRELD2, CRNN, CSF2RB, CSF3R, CSK, CSNK1G2, CST6, CTSB, CTSC, CWH43, CXCL16, CYB561A3, CYP4B1, CYREN, CYSRT1, DAPK3,
DAXX, DBF4, DBI, DCAF15, DCK, DCXR, DDIT4, DDT, DDX24, DDX39A, DDX56, DENND1C, DENND2C, DHRS7B, DHX58, DHX8, DMKN, DNAJB2, DNASE1L1, DNASE2, DND1, DOCK11, DOHH, DPP3, DSC3,
DSG3, DTX3L, DUS1L, DUSP18, DUSP7, DVL1, DXO, E2F8, EDEM1, EEF1G, EFTUD2, EGR4, EIF2B4, EIF2B5, EIF3B, EIF4H, EIF6, ELF3, ELK3, EML3, EPHX3, EPN1, EPN3, EPOP, ERCC6L,
ERF, ERP29, ETS1, EXOSC3, FAABTP, FAAP100, FAM111A, FAM167A, FAM20C, FAM3B, FBXL14, FDX1, FEN1, FES, FETUB, FFAR4, FGD6, FGFBP1, FHL3, FHOD1, FKBP4, FLAD1, FLII, FLYWCH2, FPR1,
FRMD8, FSCN1, FURIN, FXYD1, FXYD4, FZR1, G0S2, G3BP1, GABRP, GADD45B, GAL3ST1, GALE, GALNT12, GAS2L1, GCH1, GCK, GCNT3, GDA, GFAP, GFER, GGA1, GGCT, GINS2, GIPC1, GIT1,
GJB1, GJB2, GJB4, GLRX5, GLS2, GMIP, GMNN, GNA13, GOLM1, GPR137, GPR55, GPR84, GPRC5A, GPX2, GRINA, GRK2, GRN, GSR, GSS, GSTO1, GTF2F2, H1-1, H1-5, H2AX, H3C1,
HAO1, HDC, HDGF, HELZ2, HERC6, HMGA1, HMGB2, HOATZ, HSD3B7, HSPA14, HSPA4, HSPD1, HSPH1, HVCN1, ICAM1, IDH3A, IER2, IER5, IFI27L2, IFI35, IFIH1, IGF2BP1, IGFBP3, IL12B, IL13RA1,
IL17RC, IL18, IL1A, IL1B, IL1R2, IL1RN, IL33, IL6, IMPDH2, INA, INHBA, INTS11, IPO4, IQCN, IRAK4, IRF2BPL, IRF6, IRF7, IRF9, ISG15, ISYNA1, ITGA2B, ITGAE, ITPKC, JCHAIN,
JPT1, JPT2, JUN, JUP, KAT2A, KCNK12, KCNK5, KCNQ1, KCTD2, KEAP1, KIAA2013, KIF11, KIF15, KIF22, KIF2C, KLC3, KLF16, KMT5A, KNSTRN, KPNA2, KRT10, KRT13, KRT14, KRT15, KRT16,
KRT17, KRT19, KRT23, KRT5, KRT6A, KRT6B, KRT80, KRTCAP3, LAD1, LDHA, LEO1, LETM1, LGALS3, LGALS3BP, LLGL1, LLPH, LMAN2, LMNA, LMNB1, LPAR5, LPCAT2, LRFN4, LRP10, LRR1, LRRC26,
LRRC59, LRRFIP2, LRTM2, LRWD1, LSG1, LSM7, LTB4R, LTBP3, LY6E, LY6G6C, LYPD3, LYPD5, MAB21L4, MACROH2A1, MAD2L1, MAD2L1BP, MALL, MAP2K2, MAP3K11, MAPK11, MAPKAPK3, MARS1, MB, MBOAT7, MCAT,
MCM10, MCM2, MCM6, MCM7, MCRIP2, MDFI, MDH2, MEA1, MEX3B, MFGE8, MFSD12, MGAT2, MGAT4B, MGMT, MINPP1, MIS18A, MISP, MITD1, MMP15, MMP7, MMP8, MOCS3, MORN2, MOSPD3, MOV10,
MPC2, MPND, MRPL2, MRPL37, MRPL38, MRPL45, MRPL53, MVB12A, MVP, MX1, MXD1, MYB, MYBBP1A, MYD88, NACC1, NARS1, NCAPD2, NCAPH, NCAPH2, NCCRP1, NCKIPSD, NCLN, NDUFAF5, NEBL, NEFL,
NELFB, NELFE, NEURL1, NEURL3, NEXMIF, NFKB1, NFKB2, NFKBIB, NHERF1, NIBAN2, NLRP10, NOP2, NOP9, NPC2, NPHP1, NPLOC4, NR1H3, NR2C2AP, NR2F6, NT5C, NUAK2, NUCB2, NUDT22, NUPR1, OAS3,
OGFR, OPA3, OSR2, OTOP1, OTX1, P4HB, PADI1, PADI4, PAFAH1B3, PAK1, PAPSS1, PAQR8, PARP10, PARP14, PARP9, PCYT1B, PDE7A, PDHX, PDIA3, PDLIM1, PEDS1, PEX16, PGAP2, PGLYRP1, PGLYRP4,
PGPEP1, PGS1, PHB2, PHC2, PHGDH, PHLDA3, PIAS4, PIGQ, PIGR, PIGS, PIK3R2, PINLYP, PITPNM1, PKM, PKMYT1, PKP1, PKP3, PLA2G4F, PLAAT3, PLAAT5, PLAT, PLCG2, PLCH1, PLEKHH3, PLEKHS1,
PLK1, PLPP2, PMAIP1, PMVK, PNKP, POLR1B, POLR1C, POLR2E, PPFIA3, PPM1G, PPM1J, PPM1M, PPP1R14B, PPP1R16A, PPP1R35, PPP1R3G, PPP2R5B, PPP2R5D, PPP4C, PPP4R1, PRDX2, PREB, PRELID1, PRMT2IP, PROCR,
PRR13, PRR15L, PRUNE1, PRXL2A, PSAPL1, PSAT1, PSMB5, PSMC5, PSMD13, PSMD2, PSMD3, PSMG3, PSRC1, PSTPIP1, PSTPIP2, PTGDR, PTGES2, PTMA, PTPA, PTPN1, PTPN18, PTPN6, PTPRN, PTRH1, PXYLP1,
PYCR2, PYGO2, PYM1, QPCTL, R3HDM4, RAB24, RAB38, RAB3D, RABEP2, RABGGTA, RAC3, RACGAP1, RAD51AP1, RALGDS, RANBP3, RARG, RBCK1, RBM15B, RBM42, RCC1, RCE1, RDH10, RETREG2, REXO2, RGL2,
RGS12, RHBDF2, RHBG, RIGI, RIPK3, RIPPLY3, RNF126, RNF149, RNF183, RNF186, RNF19B, RNF213, RNF31, RNH1, RNPEP, RPIA, RPL7L1, RPS2, RPS6KA1, RPS6KA4, RPTN, RRP36, RRP7A, RSAD2, RTKN,
RTP4, RUNX2, RUVBL2, S100A14, S100A16, S100A3, S100A9, S1PR5, SACK1E, SAE1, SAMD9L, SAP30, SAPCD2, SARS1, SAYSD1, SBNO2, SBSN, SCAMP2, SCEL, SCGB1A1, SDC1, SEMA4D, SEPHS2, SEPTIN9, SERINC2,
SERPINB10, SERPINB11, SERPINB5, SERPINE2, SET, SFTPD, SGK1, SGSM3, SGTA, SH2B2, SH3BGRL3, SH3BP1, SH3BP2, SH3TC1, SHKBP1, SIRT7, SKA3, SKAP2, SLC15A3, SLC16A11, SLC18A1, SLC25A10, SLC25A19, SLC25A22, SLC25A39,
SLC26A1, SLC27A4, SLC33A2, SLC34A2, SLC34A3, SLC35E4, SLC39A4, SLC3A2, SLC40A1, SLC45A3, SLC5A9, SLC66A2, SLC6A14, SLC75A1, SLURP1, SMARCD2, SMC2, SMIM22, SMIM3, SMOX, SNCG, SNRNP40, SOX2, SOX21, SOX7,
SP100, SPAST, SPATA20, SPINK5, SPINT2, SPNS2, SPPL2B, SPSB2, SRSF9, SSNA1, SSRP1, ST6GAL1, STAT1, STAT2, STAT3, STAT5A, STING1, STK11, STK25, STRA6, STRIP1, STRN4, SUDS3, SULT2B1, SUV39H1,
SYK, TACC3, TAGLN2, TAP1, TAP2, TAPBP, TBC1D13, TBL3, TCF3, TCIRG1, TDRD7, TEC, TEDC1, TGFB1, TGM1, THAP4, THEM6, THOC6, TICRR, TIGAR, TIMM50, TINAG, TLCD3A, TM9SF1, TMBIM6,
TMED9, TMEM101, TMEM140, TMEM238, TMEM254, TMEM259, TMEM43, TMEM79, TMEM82, TMIGD1, TMPRSS4, TNF, TNFSF4, TNFSF9, TNIP1, TNIP2, TOMM40, TOR1AIP2, TP73, TPI1, TPRG1, TRABD, TRAF2, TRAFD1, TRAPPC14,
TRAPPC4, TREML2, TRIM14, TRIM25, TRIM28, TRIM59, TRIM72, TRIM8, TSPAN1, TSPO, TST, TTC36, TTC39A, TTC9, TTLL12, TUBA1C, TUFM, TXNDC12, TYW2, UAP1, UBA1, UBA7, UBE2C, UBE2L6, UBE2M,
UBE2Q1, UBE2Z, UBXN1, UHRF1, UNC119B, UQCRC1, USP18, USP5, VARS1, VCP, VNN1, VPREB1, VPS18, VPS37B, VSNL1, VTCN1, WDR91, WFDC2, WNT10A, WRAP53, XAF1, XBP1, XDH, XRCC1, YBX3,
YKT6, YWHAB, ZC3H12A, ZC3HAV1, ZCCHC2, ZDHHC12, ZFAND2A, ZMYND19, ZNF185, ZNF296, ZNF598, ZNFX1, ZNHIT1, ZNRF1

Decreased expression (278):
ABCA5, ADAM22, AGAP1, AGGF1, AHRR, ALKBH8, ALPL, AMN, ANGPTL1, ANK2, ANKRD46, ANO6, APBB2, ARB2A, ARHGAP24, ARHGAP42, ARHGEF9, ARL5A, ARMH4, ASAH2, ATP2C1, BCAS3, BCAT1, BMP2, BMP5,
BTRC, C11orf87, C1orf21, C2CD5, CACNA1B, CADM2, CASQ1, CASTOR2, CATSPERG, CCDC175, CD46, CDH18, CDK15, CDKAL1, CELA1, CHN1, CHRDL1, CHST8, CNKSR3, CNNM1, CNTNAP3, COBLL1, COL11A1, COL19A1, COL20A1,
COL24A1, COL8A2, CPQ, CREB3L2, CREB5, CTNNAL1, CTNND2, CUX2, CYP1A1, DAB1, DAGLB, DBNDD1, DCDC2, DCHS2, DEPTOR, DIAPH2, DLGAP1, DLX1, DMBT1, DMGDH, DNAJC6, DNAL1, DOCK5, DOCK8, DPP8,
DPYD, DRD4, EDIL3, EEF2K, EFCAB7, EFCC1, EGFLAM, ELP4, EMID1, EMSY, EPB41L3, ERMAP, FADS2, FAM229A, FAM78B, FARP1, FBXL13, FBXO21, FGD4, FHIT, FMOD, GALNT16, GGA2, GLRB, GPC3,
GPC6, GPR137C, GPR82, GRIA3, GRID2, GRIN2A, GRK4, GSG1L, H2AP, HDAC8, HRH3, IGDCC3, IGDCC4, IGFBP2, IGSF10, IL1RAPL2, IMPG1, INVS, IQCB1, IQSEC1, ITGA11, ITPR1, JAZF1, JPH1, KCNB2,
KIAA1328, KIAA1549, KIAA1958, KL, KLF9, KSR2, LANCL3, LDOC1, LMX1B, LONRF2, LRAT, LRRK2, MAGEB16, MAGI3, MAML2, MAML3, MAP2, MAPK10, MAPRE2, MBD5, MBNL2, MERTK, MIPOL1, MPP2, MTCP1,
MYH10, MYO9A, NAALADL2, NALCN, NECAB1, NECTIN3, NEDD4L, NELL2, NEO1, NNT, NUP58, NXPE3, OCRL, OPRD1, OR13J1, OR1I1, OR4D6, OR52D1, OR52H1, ORC3, PCDHB2, PDE6H, PDGFRL, PDK4, PDS5B,
PDSS2, PER2, PHKA1, PIBF1, PLAG1, PLCE1, PLD1, PLEKHA5, PLPP4, POFUT1, PPP1R3B, PRKAA2, PRKG1, PRKN, PRPF39, PRSS35, PRTG, PTAR1, PTCH1, PTPRK, PWWP3B, PYGB, QTMAN, RAB3C, RALGPS2,
RAP1GAP2, RAPGEF4, RASD2, RBMS3, RGSL1, RIMS2, RNF212, RNF32, RORA, RPE65, RSBN1L, RSPH4A, RUFY3, SBF2, SCUBE2, SDK2, SEC16B, SEMA4G, SEPTIN4, SHANK2, SIKE1, SIX6, SLC12A6, SLC14A2, SLC25A21,
SLC26A5, SLC2A13, SLC38A4, SNAP91, SORBS2, SOX5, SPAG6, SPATA13, SRGAP3, SSBP2, STARD13, STPG2, STYX, SWT1, SYT10, SYT14, TBC1D16, TBC1D9, TCF12, TEAD1, TEF, TFDP2, THRB, THSD4, TLK2,
TMEM117, TMEM132C, TMEM132E, TPPP, TTC23L, TTR, TWSG1, UCHL1, UNC13C, UNC5B, UST, VASN, VEPH1, VSX2, VWA5B1, WDFY1, WNK3, WWOX, XYLT1, ZC3HAV1L, ZNF148, ZNF280D, ZNF462, ZNF641, ZNF644,
ZNF827, ZSCAN30, ZSWIM5

Gene set: GSE166004_3_v_2_pld1_mouse
wt pre bladder strain c57bl/6 wild type none vs pld1 12w bladder strain c57bl/6 knockout bbn 12 weeks (RummaGEO, )
Study: GSE166004
Link: https://rummageo.com/term-search?q=GSE166004
